Organism: Homo sapiens
Source: Harmonizome dataset CMAP Signatures of Differentially Expressed Genes for Small Molecules
Set type: small molecule perturbation
Association: gene-small molecule associations by differential expression of gene following small molecule perturbation
Measurement: gene expression by microarray

Increased expression (100):
- ACAN (aggrecan)
- ACBD4 (acyl-CoA binding domain containing 4)
- ADCY9 (adenylate cyclase 9)
- AEN (apoptosis enhancing nuclease)
- AMFR (autocrine motility factor receptor)
- ARHGAP45 (Rho GTPase activating protein 45)
- ARPC4 (actin related protein 2/3 complex subunit 4)
- ARVCF (ARVCF delta catenin family member)
- ASCC2 (activating signal cointegrator 1 complex subunit 2)
- ASXL1 (ASXL transcriptional regulator 1)
- BAG5 (BAG cochaperone 5)
- BAZ2A (bromodomain adjacent to zinc finger domain 2A)
- BCL7B (BAF chromatin remodeling complex subunit BCL7B)
- CDC42EP1 (CDC42 effector protein 1)
- CDC42EP2 (CDC42 effector protein 2)
- CDK13 (cyclin dependent kinase 13)
- CHAF1B (chromatin assembly factor 1 subunit B)
- CIZ1 (CDKN1A interacting zinc finger protein 1)
- CNPY3 (canopy FGF signaling regulator 3)
- COL13A1 (collagen type XIII alpha 1 chain)
- CSF2 (colony stimulating factor 2)
- CST4 (cystatin S)
- DHRS2 (dehydrogenase/reductase 2)
- DNAJC3 (DnaJ heat shock protein family (Hsp40) member C3)
- DNASE2 (deoxyribonuclease 2, lysosomal)
- DXO (decapping exoribonuclease)
- EGLN2 (egl-9 family hypoxia inducible factor 2)
- ELF4 (E74 like ETS transcription factor 4)
- F3 (coagulation factor III, tissue factor)
- FAM149B1 (family with sequence similarity 149 member B1)
- FNBP1 (formin binding protein 1)
- FZD8 (frizzled class receptor 8)
- GAMT (guanidinoacetate N-methyltransferase)
- GIT2 (GIT ArfGAP 2)
- GLRX3 (glutaredoxin 3)
- GNA11 (G protein subunit alpha 11)
- GRK6 (G protein-coupled receptor kinase 6)
- H3C8 (H3 clustered histone 8)
- HBP1 (HMG-box transcription factor 1)
- HDAC5 (histone deacetylase 5)
- HDAC7 (histone deacetylase 7)
- HIVEP3 (HIVEP zinc finger 3)
- HK2 (hexokinase 2)
- HOXB13 (homeobox B13)
- IDH3G (isocitrate dehydrogenase (NAD(+)) 3 non-catalytic subunit gamma)
- KCNQ1 (potassium voltage-gated channel subfamily Q member 1)
- LAD1 (ladinin 1)
- LDLR (low density lipoprotein receptor)
- LRRC61 (leucine rich repeat containing 61)
- MAP2K5 (mitogen-activated protein kinase kinase 5)
- MAPK1IP1L (mitogen-activated protein kinase 1 interacting protein 1 like)
- MAPK7 (mitogen-activated protein kinase 7)
- NPAS2 (neuronal PAS domain protein 2)
- NRBP1 (nuclear receptor binding protein 1)
- NUDT1 (nudix hydrolase 1)
- NUDT11 (nudix hydrolase 11)
- OGFOD3 (2-oxoglutarate and iron dependent oxygenase domain containing 3)
- ORC1 (origin recognition complex subunit 1)
- PATZ1 (POZ/BTB and AT hook containing zinc finger 1)
- PDK2 (pyruvate dehydrogenase kinase 2)
- PGAP6 (post-GPI attachment to proteins 6)
- PIDD1 (p53-induced death domain protein 1)
- PIGV (phosphatidylinositol glycan anchor biosynthesis class V)
- PIM2 (Pim-2 proto-oncogene, serine/threonine kinase)
- PLEKHA1 (pleckstrin homology domain containing A1)
- POLD4 (DNA polymerase delta 4, accessory subunit)
- PRPF6 (pre-mRNA processing factor 6)
- PRRC2B (proline rich coiled-coil 2B)
- PTDSS2 (phosphatidylserine synthase 2)
- PTPN18 (protein tyrosine phosphatase non-receptor type 18)
- RAB15 (RAB15, member RAS oncogene family)
- RAB31 (RAB31, member RAS oncogene family)
- RABL6 (RAB, member RAS oncogene family like 6)
- RAD50 (RAD50 double strand break repair protein)
- RARG (retinoic acid receptor gamma)
- RECQL5 (RecQ like helicase 5)
- RHOQ (ras homolog family member Q)
- RIPOR1 (RHO family interacting cell polarization regulator 1)
- RNF113A (ring finger protein 113A)
- RNPS1 (RNA binding protein with serine rich domain 1)
- RPS2 (ribosomal protein S2)
- SEM1 (SEM1 26S proteasome subunit)
- SFTPB (surfactant protein B)
- SH2D3A (SH2 domain containing 3A)
- SH3BP5 (SH3 domain binding protein 5)
- SHMT1 (serine hydroxymethyltransferase 1)
- SIM2 (SIM bHLH transcription factor 2)
- SNAPC4 (small nuclear RNA activating complex polypeptide 4)
- SRC (SRC proto-oncogene, non-receptor tyrosine kinase)
- SVIL (supervillin)
- TSC2 (TSC complex subunit 2)
- UGGT2 (UDP-glucose glycoprotein glucosyltransferase 2)
- USE1 (unconventional SNARE in the ER 1)
- USF2 (upstream transcription factor 2, c-fos interacting)
- VAC14 (VAC14 component of PIKFYVE complex)
- WDR74 (WD repeat domain 74)
- ZNF426 (zinc finger protein 426)
- ZNF552 (zinc finger protein 552)
- ZNF576 (zinc finger protein 576)
- ZNF710 (zinc finger protein 710)

Decreased expression (96):
A1CF, AATF, ACAP2, ACTR3B, ACVR1, ALDOC, ANKRD10, ARMC6, ATAD3A, C6orf47, C8ORF60, CALCOCO1, CASP7, CASZ1, CCNP, CNTNAP1, CSTF3, CTAGE9, DCLRE1B, DENND4B, DESI1, DIXDC1, DNAJC12, DOCK1, EXOC5,
FAM50B, FAM53B, FMO4, GALR3, GCC2, GDPD3, GLT8D2, GNAZ, GOLGA8B, GPR12, GPR27, GRPR, GSTZ1, HERC5, HLA-DMB, HOXA5, HS1BP3, IFIT3, IFNA17, IGFBP2, KAT2A, KAT2B, KIF13B, LZTR1, MED4,
MEIS3P1, MNX1, MTHFD2L, NAA50, NFS1, NLRX1, NPM3, NSUN3, OXCT1, P2RX5, PADI1, PCDHGB5, PIGN, PLEKHO2, PTBP2, PTPN4, QTRT2, RAB36, RCOR3, RESF1, RIPK1, RMI1, RMND5B, RPL23AP32, RPS17P5,
SATB1, SEZ6L2, SGPP1, SLC22A5, SLC30A1, SPINT1, SYNE2, TDRD7, TEFM, TGFBR3, TIMM10B, TRIM5, TWSG1, UBA5, UBE2NL, UBP1, VSIG10, ZFAND3, ZKSCAN4, ZMYM3, ZNF32

Gene set: tolazoline-1918
